# Dioxin Ahr Impairs Mesoderm GSE122002 1

Organism: Homo sapiens
Source: Enrichr library RNAseq Automatic GEO Signatures Human
Set type: genes differentially expressed between conditions of a GEO RNA-seq study

Up-regulated or higher (250):
AC002310.11, AC009245.3, AC096949.1, AC107983.4, ACOXL, ADCY5, ADM, ADRA2A, ALDH1L2, ALG12, ANKHD1-EIF4EBP3, ANKRD39, ANOS2P, APELA, ARHGAP15, ATF3, ATP6V0E2, ATP9A, ATXN1, BCL2L11, C1orf21, C2orf15, C6orf141, CA8, CALB2,
CARMIL1, CASQ1, CAVIN3, CBX8, CCBE1, CCDC110, CCDC172, CCDC34, CCDC85C, CCKBR, CCNQ, CDC20P1, CENPVL3, CHGA, CHST7, CNN2P4, CNTNAP3, CRACR2A, CROCCP1, CRYBA4, CSK, CTA-313A17.3, CTAGE15, CTD-2124B8.2, CTXN1,
CUZD1, CYP1B1, DAGLB, DBNDD1, DNAAF19, DNAJC6, DPYSL3, EEF1GP1, EEF2KMT, EIF4BP3, EIF4BP9, ENDOG, ENKD1, ERBB4, F8A1, FABP3, FAM222A, FASN, FOXP2, FOXP3, FZD2, FZD8, GADD45GIP1, GALNT5, GAPDHP60,
GAPDHP69, GLYATL1B, GLYATL1P2, GMDS, GOLGA6L7, GPAA1, GPC4, H2AC18, H2BC12, H2BC4, HDAC9, HES1, HES2, HEY2, HIGD2A, HIPK4, HK2P1, HNF4G, HNRNPA3P1, IER5, IFI35, IGFBPL1, IGSF1, IKZF2, INPP5D,
IRX1, ITGA6, KCNJ5, KCNN1, KCNN2, KDM4B, KIAA0513, KIF19, KLHL2P1, LAMP5, LARGE1, LCP1, LHFPL2, LHX4, LMO3, LRAT, LRRC37A, LRRC61, LRRTM1, LSM4, LSS, LYN, LYPD6, MAGI3, MATCAP2,
MGAT1, MIR1199, MLLT1, MRO, MVB12B, MVD, MYADML2, NABP2, NAPA, NBPF1, NCAN, NCR1, NDST1, NEDD4L, NEFM, NELFA, NFE2L2, NME4, NPM1P11, NPM1P4, NRARP, NTF3, OLFML3, OLIG3, PAPLN,
PAQR5, PCDH18, PCDH8, PCDHA12, PCDHA14, PCDHGB1, PDK3, PDP1, PHLDA3, PIGR, PIK3R3, PIMREG, PLCH1, PLK1, PLXNB2, POLR2J4, PRICKLE1, PRKCA, PRKRIP1, PTCH1, PTPRT, PXDN, QSOX1, REL, RFLNA,
RGMA, ROR1, RORA, RP1-317E23.6, RP1-4G17.5, RP11-1035H13.3, RP11-287D1.3, RP11-299L17.1, RP11-38C17.1, RP11-449H3.3, RP11-512F24.1, RP11-547M24.1, RP11-561C5.4, RP11-618P17.4, RP4-545C24.5, RP4-559A3.7, RP4-730K3.3, RP6-159A1.2, RPL12P11, RPL23AP48, RPP25, RPS13P2, RPS2P4, RPS4XP2, RUNX1,
SCN2B, SH3GL1, SHANK3, SLC16A12, SLC16A7, SLC27A2, SLC2A1, SLC8A2, SLX4, SMAP2, SNTB1, SOX21, SPAG6, SPSB1, STRN4, SUV39H1, SYT6, TADA2B, TBC1D16, TICAM2, TIPARP, TMEM160, TPRA1, TPT1P6, TRAPPC12,
TRIB2, TRIM32, TRIM61, TTLL12, TUBB2BP1, UPF3AP2, USP32P3, VGF, VIL1, VIPAS39, VIPR1, VPS51, WIF1, WSCD1, YBX1P1, YJU2, ZDHHC14, ZIC3, ZNF358, ZNF428, ZNF488, ZNF777, ZNF787, ZNF816-ZNF321P, ZNF890P

Down-regulated or lower (250):
AACSP1, ABHD3, AC006538.4, AC017083.2, AC073465.3, ACHE, ACTG1P11, ACTG1P2, ADAM19, ADCY10P1, AHSA2P, AKAP17BP, AL513412.1, AL590235.1, ALDH8A1, ALG1L9P, ANKRD1, AP000769.1, AP3B2, ARMC10P1, ASAP3, ASPRV1, ATP1B4, B4GALT6, BAIAP3,
BAMBI, BCRP3, BGLAP, BMP4, BOLL, C1GALT1, C2orf80, CAPRIN2, CASP10, CCDC144BP, CCPG1, CD164, CFAP69, CFAP73, CH17-472G23.4, CLDN11, CLMP, COL9A2, COMMD6, COMMD7, CORO7, CRYGEP, CSTA, CTD-2521M24.4, CTD-2542C24.2,
DIRAS2, DMRTA1, DNAH10OS, DNM1P51, DSC3, DUSP5, ECM1, EEF1B2P3, EIF5A2, ELK3, ELK4, ENTREP1, EPB41L4A, ERCC4, ETFRF1, FAAH2, FAM231D, FAM241A, FGF13, FGF22, FZD5, GADD45B, GAPDHP37, GAS1, GCNT3,
GJA5, GNRH1, GOLGA2P5, GPER1, GREM1, GRIN3B, GRPR, GTF2IP12, HEG1, HMCN1, HMGB1P1, HPSE2, HRH1, IFIT2, IFNAR2, IL13RA1, IL17RB, ISY1-RAB43, ITGB3BP, ITPRID1, ITPRIPL2, JRKL, KCNE3, KCNQ3, KHDC4,
LCA5L, LCAT, LDLRAD2, LGALS9, LGSN, LYRM1, MAML2, MARCHF8, MBOAT2, MDGA2, MDM4, MEIS3, METTL3, MLANA, MOSPD1, MROH7, MS4A7, MSH5-SAPCD1, MT-ATP6, MT-ATP8, MT-CO1, MT-CO2, MT-CO3, MT-CYB, MT-ND2,
MT-ND4, MT-ND4L, MTATP6P1, MTATP6P2, MTCO1P12, MTCO1P2, MTCO2P22, MTND2P28, MTND4P12, MTND4P24, MTND4P6, MUC3A, MYO18A, NDFIP2, NDUFC2-KCTD14, NPIPA1, NPIPB9, NTS, ODAPH, OR52A1, PABIR2, PDE10A, PDZRN3, PGA4, PGBD4,
PLBD1, PLEKHN1, PMAIP1, PPP1R16B, PPP5D1P, PRSS23, PTGES3P3, QPCT, RAB21, RAB6D, RBM44, RECK, REXO1L1P, RFTN2, RGS20, RHD, RHOBTB3, RIMS1, RIT2, RNF2P1, RP1-89D4.1, RP11-1264N5.1, RP11-168P6.2, RP11-333E13.4, RP11-435I10.4,
RP11-466F5.6, RP11-488L18.4, RP11-512M8.5, RP11-551L14.4, RP11-553K23.2, RP11-617J18.1, RP11-637O19.3, RP11-728K20.1, RP11-745O10.4, RP11-797H7.1, RP11-835E18.4, RP11-927P21.5, RP5-1057J7.1, RP5-864K19.6, RPS8P10, S1PR3, SCARF2, SCD5, SCML1, SELENOP, SGCG, SLC16A6P1, SLC25A3P1, SLC26A10P, SLC7A14,
SLC9A3, SLFN12, SLFN12L, SLIT1, SLIT2, SMIM11, SMIM31, SMIM45, SMPDL3A, SNTB2, SNURF, SOCS3, SP110, SPDYE2, SPRY1, SRP9, STK32A, STMND1, STON2, SYCP3, TAC4, TAF1D, TBC1D10C, TECRL, TMEM168,
TMT1A, TRAPPC3L, TRIM52, TRPC4, TSEN15, TSLP, TUNAR, UBE2Q2P1, UNC80, USH2A, VDAC1P8, WDR88, WNT9B, YBX1P2, ZBTB32, ZFP57, ZHX1-C8orf76, ZNF204P, ZNF490, ZNF511-PRAP1, ZNF542P, ZNF578, ZNF808, ZNF83, ZNF841

Study: GSE122002
